Loss-Of-Function A830019P07Rik Does Secretion GSE137389 1
Mus musculus, Enrichr library RNAseq Automatic GEO Signatures Mouse

Study: GSE137389
Set type: genes differentially expressed between conditions of a GEO RNA-seq study

Up-regulated or higher (250):
Vps37a, Gm7609, Riiad1, Kcnk13, Rbm12b2, Acvr1c, Gm3604, Gm14122, Kcnn4, Asb3, Zfp944, Ccdc14, Rfx6, Lrrn2, Mga, Zkscan16, Slc15a2, Slc24a2, Ro60, Gm10273, Usp29, Mpz, Tfr2, Cetn4, Ckap2,
Cfap47, Wrn, Gdf9, Zmym2, Ash1l, Hrk, TCTE3, Fam171b, Efna5, Chic1, Ccdc141, Zfp329, Zfp975, Vcp-rs, Gm21451, Mpc1-ps, D930048N14Rik, Jhy, Olr1, Tmem38b, Efhc2, Cep70, GM15662, Gm29216, GM26727,
Pcdhga1, Kif21a, Pdk2, Ubn2, Rsrc1, Pkia, Gm3257, Pou5f2, Dock10, Abcb1b, Trappc8, Zfp972, Gm379, Gm9845, C1galt1, Rpgrip1l, Pi4k2b, Rad51ap2, Ppp4r3b, A630073D07Rik, Cul2, Casr, Atp7a, Mtmr7, Zfp420,
Slc14a2, Adam4, Dennd4a, Gm14421, H2bc12, Rpl31-ps8, Rev3l, Ppp1r12a, Atp6-ps, Csmd2, Gm15470, Stox1, Rps25-ps1, Rnf146, Ptpdc1, Avl9, Togaram1, Zim1, Ift88, Wwox, Gm9432, Pla2g12a, Mterf4, Gm45234, Mcmdc2,
Xk, Prpf4b, Racgap1, Gm5898, Pcmtd2, Frmpd4, Marchf7, Asb15, Zfp668, Zfp747l1, Neurl2, Niban3, Gm18190, Nova1, Gm4922, Pcdha1, Cwc22, St18, Zfp758, Scaper, Gm12294, Tox3, Pclo, Cd2ap, Prpf39,
Gprin3, Rsph4a, St6gal2, Gphn, Camk1g, Zik1, Mia2, Orc3, Polr2j, Gm28557, Rabep1, D630039A03Rik, Zfp317, Kif26b, Jmjd1c, Gm7206, Gm15667, Dock11, Lgi2, Smc4, Aff2, Gm9027, 2610008E11Rik, Gm5124, Plag1,
Syt14, Dpy19l4, Tbc1d15, Dennd4c, Nxt2, Cacna2d1, Bclaf1, Slitrk6, Tnpo1, Gm7336, Zfp385b, Abca6, Senp6, Kcnrg, Pard3b, Ndc1, Pla2g2d, Atad2b, Gm3383, Ppip5k2, Dnajc24, H2bc22, Gm17828, Sh3yl1, Slc30a8,
Snapc5, Trp53inp1, Dlg1, Zfp846, Mboat1, Cept1, mt-Nd6, Zfp715, Foxred2, Exph5, Zfp871, Atad2, Chm, Zfp60, Gm21092, Tnfsf15, Arid4b, Ldhal6b, Ubxn10, Cntnap2, Top2a, AW146154, Crebrf, Zfp292, Rubcnl,
Crtap, Prom1, Or11a3-ps1, Kcnb2, Cenpc1, Gnpda2, Ccdc15, Plxdc1, Nol8, Atrx, G2e3, Reps2, Hdac9, Cdhr18, Etl4, Gm2223, Gm17509, Atm, Abca5, Ofd1, Colgalt2, Gja5, Klf8, Cep192, Mapk9,
Zfp563, Smpdl3a, Mipol1, Snap23, Mims2, Nde1, Cenpe, Tet2, Arhgap12, Gm11653, Serpina7, Kifc1, Slc25a13, Fbxl4, Slc51a, Crlf3, GM43796, Uba6, Pcdha11, Gm6397, Stxbp4, Zfp759, Zscan5b, Gm9923, Rida

Down-regulated or lower (250):
1810062G17Rik, 4930447C04Rik, 5730409E04Rik, Abcc9, Acacb, Acot4, Acot7, Adam11, Adat3, Adcyap1r1, Adgrg3, Aebp1, Agrn, Ahcy, Aipl1, Amy2a1, Amy2a2, Amy2a3, Amy2a4, Amy2b, Angpt4, Ano1, Arhgap20, Arhgap27, Asic2,
Atcay, Atn1, BB114814, Begain, Bloc1s2, Btbd17, Btnl12, C2cd4d, C4b, Cacna1i, Cpb1, Cckar, Ccl28, Cd9, Cel, Cela1, Cela2a, Cela3b, Celf5, Chadl, Chrm2, Chrna3, Prn, Ccr4, Coa7,
Col13a1, Col20a1, Col7a1, Col8a1, Cpa1, Cpa2, Crybb3, Ctrb1, Ctrl, Cyc1, Cyria, D830039M14Rik, Dab1, Dars2, Ddr2, Dkk3, Dmbt1, Efcab9, Eid2, Eln, Erfe, Espnl, Fads3, Fam107a, Fancc,
Fbl-ps2, Fbxo41, Fbxw10, Fgf13, Fkbp5, Flna, Frat2, Fxyd7, Gal, Galnt18, Gfra2, Gldc, Glipr1, Glra1, Gm10171, Gm13928, Gm15425, Gm17137, Gm26925, Gm27026, Gm3373, Gm42957, Gm43191, Gm43580, Gm45208,
Gm4962, Gm5931, Gm7701, Gp1ba, Gp2, Gpr152, Gpr4, Gramd2a, Grin2b, H2ac12, H2bc24, Hand2, Hbb-bt, Hmgcs2, Hsd17b13, Hsf2bp, Hspg2, Htra1, Iba57, Ifit1bl2, Inca1, Insl3, Jakmip1, Klk1, Lama3,
Lama5, Lmbr1, Lrrc4c, Mall, Map1a, Ebf3, Mid1-ps1, Midn, Mrc2, Mrnip, Myh7b, Myo16, Nacad, Nav3, Ncs1, Nek8, Nell2, Nfe2l3, Ngfr, Notch1, Notch2, Notch3, Notch4, Npbwr1, Npy,
Nr2c2ap, Nr2f1, Nsg2, Nsun7, Ntn1, Obscn, Olfm1, Or51e2, P2ry10b, Pagr1b, Pappa, Pcdhb14, Pde2a, Pdgfb, Pdia2, Pheta1, Phf24, Phospho1, Phox2b, Pip4k2b, Piwil2, Pla2g1b, Plscr1l1, Pnck, Pnlip,
Pnliprp1, Pnliprp2, Ppcs, Ppm1j, Prom2, Proz, Prss1l, Prss2, Prss3, Try4, Prss3b, Pyy, Rbpjl, Reg3d, Rhbdf1, Rin1, Rpl27-ps3, Rpl30-ps9, Rps12, Rps26-ps1, Ryr2, Saxo6, Sbno2, Scn2b, Scube1, Serpind1,
Shank3, Shisa4, Shmt1, Siglec1, Slc10a4, Slc1a5, Slc25a33, Slc37a4, Slc39a5, Slc5a5, Slc6a8, Slc9a5, Slco4a1, Slit3, Smad9, Smco1, Sncg, Sox10, Sstr3, St6galnac2, Stac, Stmn2, Stum, Sv2c, Sycn,
Synm, Tac1, Tagln, Tbx2, Tcirg1, Tff2, Tgfb3, Timm23, Tmem255b, Tnfrsf4, Tomm40, Traip, Trpv2, Try5, Tzmp1, Ubl5, Unc93a, Wnt16, Wscd2, Wwc1, Xkrx, Xlr3a, Xlr4a, Zg16
